Organism: Homo sapiens
Source: Harmonizome dataset CMAP Signatures of Differentially Expressed Genes for Small Molecules
Set type: small molecule perturbation
Association: gene-small molecule associations by differential expression of gene following small molecule perturbation
Measurement: gene expression by microarray

Increased expression (100):
SPINK5, COL10A1, DRD5, SLCO1A2, CEP170B, PRKCA, PPP2R5B, MORN1, SOCS3, MAPT, TTC22, L3MBTL1, RUNX1, OAS2, TCP11L1, EPN1, MMP14, BTBD18, ALOX12, PML, ZNF574, GAD2, IL12RB1, ZFPL1, SZT2,
WDTC1, ATP13A2, PLEKHS1, QTMAN, IL17RC, SAMD4A, HOXB6, MTARC2, SPTB, AMPD3, VPS9D1, ACACB, SH2D2A, SP4, LAMA2, NOD2, HMOX2, RAB40AL, CDH6, HLA-DRB4, SLC12A8, ALDH4A1, CBFA2T2, SELENOP, INO80D,
PKDREJ, SLC6A2, TMLHE, ADAM22, TBC1D1, MAGEA6, MAPK11, HPD, ZER1, COXFA4L2, VAMP2, SLAMF1, SVEP1, TNFRSF9, FOXO1, ITGB1, TENT5C, CDK20, GSN, PAPSS2, NIN, EFNB3, LAD1, ABCC9, AGRN,
SERPINE1, ADORA1, MIR9-1HG, JAM2, KAZN, ETV7, ESR1, AMN, DNAJC6, PIK3R4, DRC4, CACNB1, EXPH5, LTC4S, CAV2, SCUBE3, SULT4A1, TMEM212, PARVB, ENG, FAM86C1P, IGFBP5, FKRP, CD59, PKD1

Decreased expression (98):
STX1A, PHGDH, IGSF6, MTHFD2L, BATF, SLC38A6, PIEZO1, PDP1, VCPKMT, CSRNP2, CWF19L1, CASP7, MCUB, C3, SGMS1, TXNDC15, THAP10, KIF13B, POMT1, MED24, CDIPT, TRMT11, ZMYM1, VPS54, IGBP1,
ZNF468, RTL8C, ZNF813, INPP1, APH1B, RPL13P5, ZNF770, RWDD2A, MXD3, EPHX1, VPS28, PIGT, MX1, GUSBP3, PECR, QTRT1, CST3, ZNF280D, TESK1, PMCH, DYSF, PGPEP1, WDR46, TRAIP, MICA,
NHEJ1, ASPSCR1, ZNF573, L2HGDH, SLC9A8, PLCG2, RABGGTA, VOPP1, CCDC25, CPSF7, ERCC6, PDZD7, MRPL52, IFIT1, CISH, TMEM156, FIS1, BAHD1, PPFIA4, DHTKD1, UPP1, CDKN2D, CEBPA, AKTIP, TPRA1,
IQGAP2, SLC38A12, OTUD3, SECISBP2, GIN1, RBM7, RNF130, TYW2, DYNC1H1, PTX3, TNNT1, NIPSNAP2, FES, BAK1, AGO3, GSTZ1, MYBL1, MMACHC, TNFRSF10D, GEM, LINC00115, THOP1, SLC31A2

Set: oxamniquine-2924
